Organism: Homo sapiens
Source: Enrichr library SysMyo Muscle Gene Sets
Set type: genes differentially expressed in disease samples or models against controls
Resource: http://sys-myo.rhcloud.com/

Up-regulated or higher (232):
NNT, BZW2, MYH7, CD93, GYS1, KIAA2012, APOBEC2, RP1-65J11.5, CDH5, CYYR1, CTD-2083E4.7, RNF207, IQCJ-SCHIP1-AS1, SGCA, CKM, HLA-DPB2, MRPS25, PERM1, TCAP, MFN2, ANKRD2, F8, PPARGC1A, MAPKAPK2, OR2N1P,
RBM24, PLPP7, LDAF1, POPDC2, BCO2, OBSCN, GATA4, NEBL, ZNF784, TMEM143, TINAGL1, ZFP57, NPY6RP, PALMD, LINC01270, DMAC2, EHD4, FITM2, GAB3, TENM2, CDH2, GRIP2, MYCT1, SLC5A1, AFAP1L1,
DOK7, RP11-65J3.14, CTD-2410N18.3, ZSCAN9, USP13, DHX32, MLIP, RP11-548M13.1, MYL7, SLC25A30, NULL11, PRKY, C14orf180, COX5A, TOM1L2, ANO2, ARHGEF15, FMO2, RP11-428J1.5, RP11-24M17.6, VLDLR-AS1, SRL, CHCHD10, COQ10A, SMPX,
FITM1, CSDC2, RP11-90C4.2, IDI2-AS1, FABP3P2, TSPAN32, RP1-58B11.1, LDB3, MTUS2, NDUFB10, HAND1, CLIC5, DES, SLC26A9, OR10A5, NALF2, PLN, COX10, SIRT5, MYH7B, HRC, NRP1, RP11-10N23.4, ACTA1, NEXN,
DGLUCY, MIMS1, RAB12, MYL3, MYL4, PDHA1, ACTN2, EPS15L1, FBXO40, NOTCH4, RYR2, PPARGC1B, SLC41A1, MYL2, NKX2-5, DEFB118, ABCB7, HSPB3, PTPRB, ALPK2, SPHKAP, SMYD1, FGF18, NIBAN1, PRAMEF11,
LINC00943, SLC16A7, PPFIBP1, RP11-471B22.3, FRMD3, SAMD4A, LINC01545, DCUN1D2, HSF1, UNC5B-AS1, CKMT2, MYOM2, IFNL1, AC010524.4, CMYA5, FHOD3, HACD1, CASQ2, PPP2R3B, PDE1C, SMCO1, ACOT11, C10orf71-AS1, ZNF844, PTP4A3,
RPP14, RP11-357P18.2, AC106801.1, ASB14, TRIM54, EFCC1, C10orf71, SYNPO2L, AKAP13, MYBPC3, LMO7, RBPMS2, PLA2G5, MB, PKD1L2, PGAM2, SCN5A, BPIFB9P, RP11-641J8.1, MRPL41, OR7E111P, LINC03050, SNTA1, MAPKAPK3, IL1RAPL2,
FAM78A, KRABD1-AS1, SLC25A11, ZNF106, COX7A1, GALNT16, PCDHB1, IFNL2, HSPB7, XIRP1, MYOM1, ARMH3, TACC2, RP1-228H13.5, DPF3, INSM2, ZSCAN12P1, PPP1R13L, USP28, PDE3A, RP11-700N1.1, RP11-319E16.1, TBX5, TIE1, GTSE1-DT,
DAND5, C3orf18, RP11-389C8.2, FABP3, KCNJ8, TMEM88, BTNL9, TNNT2, MYOM3, FHL2, AFG3L2, SLC12A7, RP11-6N17.4, ACTC1, ITGB1BP2, HERC2P3, C11orf21, LINC00605, TEK, XPR1, RAP2C-AS1, SORBS2, TRBV5-2, ADPRHL1, NDUFS1,
ZNF630, AC006116.20, EPHA5-AS1, FSD2, EARS2, SYPL2, SLC4A3

Gene set: MGS555 Human mixed sex heart ventricle v many non muscle tissues GSE7307
Study: GSE7307
